Organism: Homo sapiens
Source: Enrichr library LINCS L1000 Chem Pert
Set type: genes differentially expressed after treatment with a drug or compound
Resource: https://clue.io/

Up-regulated or higher (134):
- A2M (alpha-2-macroglobulin)
- ADAMTS1 (ADAM metallopeptidase with thrombospondin type 1 motif 1)
- ADH1B (alcohol dehydrogenase 1B (class I), beta polypeptide)
- ADK (adenosine kinase)
- ALB (albumin)
- ALDH1A3 (aldehyde dehydrogenase 1 family member A3)
- AMFR (autocrine motility factor receptor)
- ANGPTL2 (angiopoietin like 2)
- ANO1 (anoctamin 1)
- AOC1 (amine oxidase copper containing 1)
- APOBEC3G (apolipoprotein B mRNA editing enzyme catalytic subunit 3G)
- ASPN (asporin)
- ATF3 (activating transcription factor 3)
- BHLHE40 (basic helix-loop-helix family member e40)
- BHMT2 (betaine--homocysteine S-methyltransferase 2)
- C3 (complement C3)
- CCL4 (C-C motif chemokine ligand 4)
- CCL8 (C-C motif chemokine ligand 8)
- CCN1 (cellular communication network factor 1)
- CD59 (CD59 molecule (CD59 blood group))
- CDKN1C (cyclin dependent kinase inhibitor 1C)
- CFB (complement factor B)
- CFI (complement factor I)
- CHI3L1 (chitinase 3 like 1)
- CILP (cartilage intermediate layer protein)
- CLEC2B (C-type lectin domain family 2 member B)
- COL6A3 (collagen type VI alpha 3 chain)
- COPZ2 (coat protein complex I subunit zeta 2)
- CP (ceruloplasmin)
- CPE (carboxypeptidase E)
- CRP (C-reactive protein)
- CSRP2 (cysteine and glycine rich protein 2)
- CXCL12 (C-X-C motif chemokine ligand 12)
- CXCL13 (C-X-C motif chemokine ligand 13)
- DDR2 (discoidin domain receptor tyrosine kinase 2)
- DENND2D (DENN domain containing 2D)
- DSP (desmoplakin)
- EFEMP1 (EGF-like fibulin extracellular matrix protein 1)
- EFHD1 (EF-hand domain family member D1)
- EGR1 (early growth response 1)
- EIF5A (eukaryotic translation initiation factor 5A)
- ENPP2 (ectonucleotide pyrophosphatase/phosphodiesterase 2)
- EPAS1 (endothelial PAS domain protein 1)
- EPCAM (epithelial cell adhesion molecule)
- F3 (coagulation factor III, tissue factor)
- FABP4 (fatty acid binding protein 4)
- FBLN1 (fibulin 1)
- FMO2 (flavin containing dimethylaniline monoxygenase 2)
- FOLR1 (folate receptor alpha)
- FOS (Fos proto-oncogene, AP-1 transcription factor subunit)
- FOSB (FosB proto-oncogene, AP-1 transcription factor subunit)
- G0S2 (G0/G1 switch 2)
- GADD45B (growth arrest and DNA damage inducible beta)
- GHR (growth hormone receptor)
- GPM6A (glycoprotein M6A)
- GPM6B (glycoprotein M6B)
- GPNMB (glycoprotein nmb)
- GPX3 (glutathione peroxidase 3)
- GSTM3 (glutathione S-transferase mu 3)
- HAMP (hepcidin antimicrobial peptide)
- HBE1 (hemoglobin subunit epsilon 1)
- HCAR3 (hydroxycarboxylic acid receptor 3)
- HEG1 (heart development protein with EGF like domains 1)
- HES1 (hes family bHLH transcription factor 1)
- HLA-DQA1 (major histocompatibility complex, class II, DQ alpha 1)
- HMGN5 (high mobility group nucleosome binding domain 5)
- HP (haptoglobin)
- HTRA1 (HtrA serine peptidase 1)
- IDO1 (indoleamine 2,3-dioxygenase 1)
- IFITM1 (interferon induced transmembrane protein 1)
- IFITM2 (interferon induced transmembrane protein 2)
- IFITM3 (interferon induced transmembrane protein 3)
- IGHM (immunoglobulin heavy constant mu)
- IKZF1 (IKAROS family zinc finger 1)
- IL1B (interleukin 1 beta)
- IL2RB (interleukin 2 receptor subunit beta)
- ISG15 (ISG15 ubiquitin like modifier)
- KRT19 (keratin 19)
- LCN2 (lipocalin 2)
- LEPR (leptin receptor)
- MAGEA3 (MAGE family member A3)
- MEIS2 (Meis homeobox 2)
- MGP (matrix Gla protein)
- MSX1 (msh homeobox 1)
- MT1E (metallothionein 1E)
- MT1F (metallothionein 1F)
- MT1M (metallothionein 1M)
- MT1X (metallothionein 1X)
- MXRA7 (matrix remodeling associated 7)
- NMU (neuromedin U)
- NR4A2 (nuclear receptor subfamily 4 group A member 2)
- NUPR1 (nuclear protein 1, transcriptional regulator)
- ORM1 (orosomucoid 1)
- PCSK6 (proprotein convertase subtilisin/kexin type 6)
- PEG3 (paternally expressed 3)
- PER3 (period circadian regulator 3)
- PLS3 (plastin 3)
- PRDX2 (peroxiredoxin 2)
- PRKAR2B (protein kinase cAMP-dependent type II regulatory subunit beta)
- PRSS21 (serine protease 21)
- PSMB2 (proteasome 20S subunit beta 2)
- PSPH (phosphoserine phosphatase)
- RAC2 (Rac family small GTPase 2)
- RARRES2 (retinoic acid receptor responder 2)
- RBP1 (retinol binding protein 1)
- RBP4 (retinol binding protein 4)
- RCAN1 (regulator of calcineurin 1)
- RGS16 (regulator of G protein signaling 16)
- RSU1 (Ras suppressor protein 1)
- RUNX1T1 (RUNX1 partner transcriptional co-repressor 1)
- SCG5 (secretogranin V)
- SCP2 (sterol carrier protein 2)
- SELENOP (selenoprotein P)
- SERPINA3 (serpin family A member 3)
- SERPINA5 (serpin family A member 5)
- SERPINB1 (serpin family B member 1)
- SERPINF1 (serpin family F member 1)
- SERPING1 (serpin family G member 1)
- SLIT2 (slit guidance ligand 2)
- SLPI (secretory leukocyte peptidase inhibitor)
- SMARCA4 (SWI/SNF related BAF chromatin remodeling complex subunit ATPase 4)
- SNX10 (sorting nexin 10)
- SOD2 (superoxide dismutase 2)
- SPARCL1 (SPARC like 1)
- SSR4 (signal sequence receptor subunit 4)
- TF (transferrin)
- TIMP3 (TIMP metallopeptidase inhibitor 3)
- TMEM45A (transmembrane protein 45A)
- TMSB15A (thymosin beta 15A)
- TNFSF10 (TNF superfamily member 10)
- TPP1 (tripeptidyl peptidase 1)
- TTC3 (tetratricopeptide repeat domain 3)
- VTCN1 (V-set domain containing T cell activation inhibitor 1)
- XIST (X inactive specific transcript)

Down-regulated or lower (78):
HPGD CSTA BTG1 MAP7 TMEM11 TIMM9 TOMM70 MYO10 DDIT4 DDX10 KLF4 SGK1 PDS5A MED1 TACC2 HBB THAP11 DNAJB1 HOPX IGFBP4 BAG5 HSPH1 TXLNA BAG3 PRUNE2
TMPO DDX3Y USP22 CA12 HSPA8 FBL SACS CASP7 TOX3 HNRNPH1 CTBP2 USP7 GLOD4 TLE1 CEBPB PIP4K2B BLCAP GEMIN4 LRP4 ZNF217 CCNA2 CCNB2 MELK CRIP1 RGS2
TFF1 HSPA1A RNPS1 LASP1 NUP85 HMOX1 PRKCA RIOX1 DKK1 TIPARP ALDH3A1 LYZ CDC25B PCNA RAB4A NRIP1 IMP3 IRS2 CDCA4 TRIM16 RRS1 AURKA JMJD6 HMGCS1 KDM5D
BASP1 TLR4 NET1

Set: LJP006 A549 24H-AT-7519-10
